Organism: Homo sapiens
Source: Enrichr library RNAseq Automatic GEO Signatures Human
Set type: genes differentially expressed between conditions of a GEO RNA-seq study

Up-regulated or higher (250):
AAAS, ABCC6P1, ABCG1, ABHD17C, AC016712.2, AC016739.2, ACP6, ACY1, ADAM8, ADAP1, ADCK2, ADSS1, AGA, AGBL3, AKR1C3, ALDH16A1, ALDH1L1, ANKRD24, ANKRD34A, AP3B2, APOBEC3F, APOBR, APOD, APRT, ARFIP1,
ARHGEF16, ASCL2, ATP1B3, BAG1, BAK1, BCKDHB, BOLA2, BST2, C19orf81, C1orf162, C1S, C6orf136, CAPN11, CBFA2T3, CDCA7L, CH507-9B2.3, CHCHD4, CHEK2, CHN2, CHST9, CITED4, CLN3, CNPPD1, COQ9, CPNE5,
CRLS1, CTB-63M22.1, CTD-2576F9.1, CYB5B, DDB2, DEFB1, DEPTOR, DGKZP1, DHRS1, DHRS13, DLK2, DNHD1, DUT, E2F2, EAPP, ECI1, EIF2A, EIF3CL, EIF3G, EMP2, ERCC5, ERFE, ERVMER34-1, EVA1C, FAM181B,
FANCE, FBXL9P, FCGRT, FCHO1, FNDC10, FOXL1, FOXQ1, GDPD3, GJB2, GPRC5B, GPRC5C, GRIN1, GSK3A, GSTM3, H2AC25, HDHD3, HEXIM2, HEY1, HINT2, HNRNPA3P6, HOOK2, HOXB8, HSD17B1P1, HSFX2, HSPB2,
IGLON5, IL6R, IMPA2, IMPDH2, IRX3, KAZALD1, KCNK2, KCNK5, KICS2, KLHDC2, KLK11, LAS1L, LETMD1, LRRC75A, LSM2, LY6D, MAGEF1, MARCHF3, MBD4, MCM3, MCM7, MCOLN2, MCUB, METTL23, METTL27,
MGST2, MLLT3, MPPED2, MPST, MRPS18B, MST1L, MT-CO3, MTRNR2L10, NCOA4, NFATC3, NIPA2, NOP53, NPIPA7, NPIPB15, NSA2, NSMCE1, NT5DC1, PIGV, PLAAT4, POLE3, POU2AF2, PRDM6, PRICKLE4, PRIM1, PRR15,
PRRT1, PSME1, RAB17, RAB3D, RASD1, RASGEF1A, RGS2, RILP, RNF144B, RP11-231C14.4, RP11-345J4.5, RP11-390K5.1, RP11-5A19.5, RP11-864I4.1, RP13-104F24.3, RPL10, RPL10A, RPL12, RPL14P1, RPL18A, RPL19, RPL23A, RPL26, RPL28, RPL3,
RPL34, RPL36, RPL3P4, RPL3P7, RPL7A, RPL9P8, RPLP1, RPLP2, RPS12, RPS13, RPS15A, RPS16, RPS18, RPS21, RPS24, RPS28, RPS3, RPS3AP44, RPS4XP6, RPS5, RRP1B, S100A4, S100A6, SCAMP3, SCCPDH,
SDHA, SERBP1, SH3GL1, SHROOM1, SIPA1, SLC12A5, SLC25A17, SLC25A5, SLC27A5, SLC29A1, SLC35B4, SLCO4A1, SLX1B, SMAD6, SOX13, SOX8, SPRY1, SPSB3, SSTR5, STAG2, STING1, STMN3, SULT1A2, SULT1A3, TBC1D8,
TDG, THEM6, TLCD1, TLR5, TM7SF2, TMEM116, TMEM198, TMEM205, TMEM238, TMT1A, TNFRSF14, TPT1, TSEN54, TST, TYSND1, UBXN1, UCP2, UST, VDAC1, VSIG10L, WDR45, WDR77, ZNF331, ZNF488, ZNF77

Down-regulated or lower (250):
RHD, JAKMIP3, DIRAS2, ADAM17, PRKAB2, AKT3, DNMBP, CDKN1B, HLA-DOB, FAM219A, EPHA4, PPP3CA, TMEM131, TGFB2, HEG1, LRP12, THBS1, DNAI1, DENND1B, MICOS10-NBL1, IL13RA1, NXPE3, PEDS1-UBE2V1, ATXN7L3B, STK35,
RNF11, ARHGAP29, TTLL7, OVCH2, ERO1A, GALNT4, PLBD2, ROCK2, PCNX1, KIF21A, TAB3, CPOX, PHLPP2, SPOCK1, EPDR1, MAP2K4, GDF11, KRT80, GRK3, RP11-235E17.2, RP11-577H5.5, MAPRE3, SEMA7A, ADAMTS1, TSC22D2,
HERC4, DELEC1, JAZF1, AC063976.7, ANLN, INPP4A, RBMS3, ITGA5, PSG1, RSPRY1, CEP170, NDST1, MYO1D, DNAAF9, EXOC6B, KIF1B, SLC12A8, NOTCH2, SPRING1, TET3, ANKS1A, RDX, ZNF280C, RASAL2, PSG4,
YEATS2, SOX6, IRS1, SLC25A24, PRKCI, CDC42BPA, SACS, TNPO1P2, CMIP, TENM2, ELK3, CYP4F3, ENKUR, ANKIB1, GOLIM4, DENND5A, KIF3A, NWD2, PRRG4, SORBS1, RP11-287D1.3, DNAJB4, SPATS2, B4GALNT1, RAET1L,
ADAM23, LIMK1, ITGAV, CPA4, ARID3B, CFL2, PIK3C2G, FER, NEK6, SH3PXD2A, ACKR2, CHRM3, STK3, RNF2, PSG9, ADAMTS16, TEAD1, ACTN1, RUNX1, AMOTL1, NSG1, CNOT6LP1, MGAM, LPAR1, BTBD3,
GXYLT1, FAT1, CIPC, RP5-1187M17.10, AMOTL2, TES, BICD1, MAP2, LRRK1, PER3, SRPK2, PRKAR2A, INHBA, TRIO, FN1, PCNX4, HNRNPA1P34, CLIP4, PTPRM, TIMP2, ANXA3, SSH2, GOLGA6L9, STX12, TULP3,
USP47, RP11-515E23.1, PALS1, KRT8P48, KCNE4, CD274, BMAL2, RAB30, SLC9A1, ARPC3, CREB5, GLP2R, NPEPPS, LRP1B, SEC23A, MCFD2, GLIPR1, SPON1, CAP2, JARID2, KDM3A, CCDC50, CHN1, MAPK6, LAMC1,
CRIM1, C13orf42, PJA2, PTPN14, CALD1, SCGB3A2, RANBP6, EAF1, WDR37, PALM2AKAP2, RFLNB, NDRG4, ABAT, ARID3A, EPS15, FAM47E-STBD1, CBX1, IL1RAP, NPTN, LPP, VGLL3, TUBB2B, ADAM9, RRAS2, DCBLD1,
RPE65, PSG3, HSDL1, FERRY3, PCDHB18P, GLS, SEPTIN8, QKI, SAMD9L, RABL6, SMOC2, CFAP157, HNRNPA1P33, SLC30A4, TMOD3, AP000295.9, PHLDB2, SNURF, IGF2BP3, IL31RA, SLC38A12, SNX29, FBLIM1, TGFBR2, PAWR,
ZNF654, SLC38A4, FTH1P11, CDS1, ZCCHC24, OSMR, P3H2, MAP4K4, ADGRL3, AP2B1, CPEB2, SPTBN1, MYO1B, G3BP2, NRG1, PDCD1LG2, DAB2, PRDM4, SYT16, TRIM16, PSORS1C1, FAT4, PWWP3B, IRAG1, F3

Set: Depleting Stag2 Rt112 Bladder GSE154878 1
Study: GSE154878
